Organism: Mus musculus
Source: Enrichr library HDSigDB Mouse 2021
Set type: gene signatures collected for Huntington's disease research
Resource: https://www.hdinhd.org/

Genes (40):
- Adtrp (androgen dependent TFPI regulating protein)
- Ank3 (ankyrin 3, epithelial)
- Aqp3 (aquaporin 3)
- Axin2 (axin 2)
- Cd40lg (CD40 ligand)
- Chn1 (chimerin 1)
- Cmtm8 (CKLF-like MARVEL transmembrane domain containing 8)
- Crip2 (cysteine rich protein 2)
- Ctla4 (cytotoxic T-lymphocyte-associated protein 4)
- Dpp4 (dipeptidylpeptidase 4)
- Dusp4 (dual specificity phosphatase 4)
- Edar (ectodysplasin-A receptor)
- Ephx2 (epoxide hydrolase 2, cytoplasmic)
- Fbln7 (fibulin 7)
- Fbxl16 (F-box and leucine-rich repeat protein 16)
- Fhit (fragile histidine triad gene)
- Gal3st4 (galactose-3-O-sulfotransferase 4)
- Hkdc1 (hexokinase domain containing 1)
- Hpcal4 (hippocalcin-like 4)
- Icos (inducible T cell co-stimulator)
- Il2ra (interleukin 2 receptor, alpha chain)
- Il6st (interleukin 6 signal transducer)
- Inpp4b (inositol polyphosphate-4-phosphatase, type II)
- Ism1 (isthmin 1, angiogenesis inhibitor)
- Lgals3bp (lectin, galactoside-binding, soluble, 3 binding protein)
- Mal (myelin and lymphocyte protein, T cell differentiation protein)
- Man1c1 (mannosidase, alpha, class 1C, member 1)
- Mb21d2 (Mab-21 domain containing 2)
- Meox1 (mesenchyme homeobox 1)
- Pi16 (peptidase inhibitor 16)
- Prkca (protein kinase C, alpha)
- Rtkn2 (rhotekin 2)
- Sgpp2 (sphingosine-1-phosphate phosphatase 2)
- Tcea3 (transcription elongation factor A (SII), 3)
- Tnfrsf25 (tumor necrosis factor receptor superfamily, member 25)
- Trat1 (T cell receptor associated transmembrane adaptor 1)
- Tshz2 (teashirt zinc finger family member 2)
- Tspan18 (tetraspanin 18)
- Vsig1 (V-set and immunoglobulin domain containing 1)
- Wnt7a (WNT family member 7A)

Gene set: PMID:20976225, PMID:19228925] CD4-specific Genes PMID15789058,
Study: PMID:20976225, PMID:19228925, PMID:15789058
